Organism: Homo sapiens
Source: Enrichr library FANTOM6 lncRNA KD DEGs
Set type: genes differentially expressed after knockdown, knockout, mutation or overexpression of the named gene
Resource: https://fantom.gsc.riken.jp/6/

Up-regulated or higher (10):
- NAALADL1 (N-acetylated alpha-linked acidic dipeptidase like 1)
- MCAM (melanoma cell adhesion molecule)
- ATOH8 (atonal bHLH transcription factor 8)
- LRRC1 (leucine rich repeat containing 1)
- ACSS3 (acyl-CoA synthetase short chain family member 3)
- ZFPM2 (zinc finger protein, FOG family member 2)
- ZC3HAV1L (ZC3HAV1 like)
- PRTG (protogenin)
- SOX13 (SRY-box transcription factor 13)
- SHC4 (SHC adaptor protein 4)

Down-regulated or lower (47):
NDUFB11 VPS50 RARS2 ARRDC1 SHROOM1 CPM PTGS2 FAM107B CEPT1 PC BBS5 LARP4 SLIT3 TYSND1 TTC39C SH3RF2 PAK1 SNX8 PLGRKT BRD10 MITF ACYP2 THRB ALG8 LOXL1
ATR QPCT CERT1 BECN1 DCAF6 ACTN4 NEGR1 ABHD3 TRANK1 EIF1AY GOLGB1 SHMT1 IFT43 STK32B AFF3 HSD17B14 PDSS2 ARMC8 TENM2 ZW10 CDK13 MTNAP1

Gene set: RP11-38L15.3-ASO_G0231187_07-DEGs
